Organism: Homo sapiens
Source: Enrichr library LINCS L1000 Chem Pert
Set type: genes differentially expressed after treatment with a drug or compound
Resource: https://clue.io/

Up-regulated or higher (31):
- ABCC3 (ATP binding cassette subfamily C member 3)
- IL6ST (interleukin 6 cytokine family signal transducer)
- HEATR1 (HEAT repeat containing 1)
- ANKRD12 (ankyrin repeat domain 12)
- NUDT7 (nudix hydrolase 7)
- CRYZ (crystallin zeta)
- ADCYAP1 (adenylate cyclase activating polypeptide 1)
- APEH (acylaminoacyl-peptide hydrolase)
- MAPKAPK5-AS1 (MAPKAPK5 antisense RNA 1)
- ADK (adenosine kinase)
- C6orf62 (chromosome 6 open reading frame 62)
- GARRE1 (granule associated Rac and RHOG effector 1)
- DDX17 (DEAD-box helicase 17)
- FBXO7 (F-box protein 7)
- CLN5 (CLN5 lysosomal BMP synthase)
- DTL (denticleless E3 ubiquitin protein ligase adapter)
- CPNE6 (copine 6)
- COA1 (cytochrome c oxidase assembly factor 1)
- GM2A (ganglioside GM2 activator)
- ARHGAP28 (Rho GTPase activating protein 28)
- KRT31 (keratin 31)
- HNF4A (hepatocyte nuclear factor 4 alpha)
- ADH5 (alcohol dehydrogenase 5 (class III), chi polypeptide)
- CTTN (cortactin)
- RAB5A (RAB5A, member RAS oncogene family)
- CFLAR (CASP8 and FADD like apoptosis regulator)
- XYLB (xylulokinase)
- DNAJC9 (DnaJ heat shock protein family (Hsp40) member C9)
- CBLL1 (Cbl proto-oncogene like 1)
- GNAI3 (G protein subunit alpha i3)
- AK2 (adenylate kinase 2)

Down-regulated or lower (44):
JPT2, PIK3R3, FAM120A, SH3BP5, ECEL1, CD86, NR2E3, ATP2A3, CDK10, PPP2R5A, WASHC3, MNAT1, LMO4, GNA11, ATG9A, CPA2, NALF2, MTCL1, SNX11, POP4, PAPPA2, BBS10, LINC01565, CENPS, PDGFRL,
ZSCAN12, HLA-DMA, ITGA2B, SGCB, AGXT, GUF1, GABBR1, CARMIL1, EED, FAM131B, COX7C, CREB3L1, CAPN6, DDX27, HFE, KRT8P12, ANO2, RASGRF1, GPR153

Gene set: CPC004 MCF7 6H-fulvestrant-10.0
